Set: BRD-K67870070_-666_A375_6.0_h_10.0_um
Species: Homo sapiens
Database: Harmonizome dataset LINCS L1000 CMAP Signatures of Differentially Expressed Genes for Small Molecules
Set type: small molecule perturbation
Association: gene-small molecule associations by differential expression of gene following small molecule perturbation
Measurement: gene expression by L1000 assay

Increased expression (68):
1060P11.3 ABLIM1 ADGRG6 ADIRF AHNAK AMIGO2 AMOTL2 ANXA1 ANXA3 AREG ARHGAP29 AXL BMP4 C1orf116 CAPN2 CAV2 CD52 CFD CITED2 CLC CSRP1 CYBB CYP26B1 DNAJB2 DRAM1
EEF1A2 ERBB4 ETS1 FABP4 FADS1 FGFR2 FHL1 FHL2 FN1 G0S2 GABRP GBP1 GPRC5A HBB INPP4B JAG1 JUN KRT14 KRT17 KRT7 MICAL2 MICALL1 MME MMP7 MT2A
OXSR1 PALLD PAWR PSMB9 RGS2 RIPK4 SAMD4A SLC43A3 SLC7A5 SMAD3 SYNM TBC1D9 TGFB2 TM4SF1 TMBIM1 TPM1 TUBB2A WIF1

Decreased expression (20):
- STAG2 (STAG2 cohesin complex component)
- DDIT4 (DNA damage inducible transcript 4)
- HERC5 (HECT and RLD domain containing E3 ubiquitin protein ligase 5)
- ROBO1 (roundabout guidance receptor 1)
- FBLN1 (fibulin 1)
- TCF4 (transcription factor 4)
- DHRS7 (dehydrogenase/reductase 7)
- GPM6B (glycoprotein M6B)
- CNPY3 (canopy FGF signaling regulator 3)
- AGT (angiotensinogen)
- SERPINF1 (serpin family F member 1)
- IGHM (immunoglobulin heavy constant mu)
- SOX2 (SRY-box transcription factor 2)
- COL5A2 (collagen type V alpha 2 chain)
- TOR1AIP1 (torsin 1A interacting protein 1)
- PTPRZ1 (protein tyrosine phosphatase receptor type Z1)
- ETV1 (ETS variant transcription factor 1)
- COL15A1 (collagen type XV alpha 1 chain)
- ZFP36L2 (ZFP36 like 2 zinc finger CCCH-type)
- CD200 (CD200 molecule)
